# KCND1

Organism: Homo sapiens
Source: Harmonizome dataset LINCS L1000 CMAP CRISPR Knockout Consensus Signatures
Set type: gene perturbation
Association: gene-gene associations by differential expression of gene A following perturbation of gene B
Measurement: gene expression by L1000 assay

potassium channel, voltage gated Shal related subfamily D, member 1. This gene encodes a multipass membrane protein that comprises the pore subunit of the voltage-gated A-type potassium channel, which functions in the repolarization of membrane action potentials. Activity of voltage-gated potassium channels is important in a number of physiological processes, among them the regulation of neurotransmitter release, heart rate, insulin secretion, and smooth muscle contraction. [provided by RefSeq, Aug 2013] (NCBI Entrez Gene Database, 3750)

Increased expression (250):
MEF2C, XIC, RGCC, LMO2, CAMK2N1, BLTP2, TNS3, HHEX, TACSTD2, EZR, F13A1, PLK1, BAG3, PDE2A, NELL1, NRGN, TGFBI, SLC7A5, HSPA1A, GLUL, ARPP19, LSM5, SLC2A1, BID, S100P,
ARHGDIB, TBL1X, H2AZ2, TBC1D9, SLC6A8, CA12, FGFR3, ACD, AMIGO2, TPM4, ABHD6, AGR2, NIBAN1, VAMP8, GRHPR, CA2, TFF1, TYROBP, SMC1A, CDH13, KYNU, MAP3K7CL, S100A8, ESR1, CD163,
MMRN1, ZNF395, CLEC2B, MAP7, PITX1, SLC7A11, BANK1, CD99, DIAPH1, MAN2A1, ITGB4, KRT13, SLC38A1, IFI16, EMX2, ZNF185, TAL1, E2F2, PLCB1, BCAP31, ORC1, SPARCL1, ITPR1, CRISP3, PTPN13,
ITGA3, SIK1, FLNA, TBC1D9B, FUCA1, CSF1R, SYNGR2, MYL2, CD14, ST18, SLC30A1, MBOAT7, ZFP36L1, VSIG4, FABP4, ABCG2, CEACAM6, IARS2, MAPK6, CITED2, ADM, KCTD12, MS4A3, PDGFC, C1QB,
SLC47A1, MYO5C, CNPY3, GRB14, AQP3, NHERF1, RNASE2, TIMP3, GPX3, GBA3, ARID1A, DAAM1, TSC22D1, CLEC10A, SLC27A2, GATA2, SALL1, HLA-DMB, COL4A2, PTTG1IP, SGK1, RDX, AIM2, DHRS3, NPTX2,
PPP1R16B, EPS8, CLC, TPD52L1, PMM2, THBD, MPZL2, NKX3-1, TMEM100, SPINK2, WASF1, RGS13, FOLR1, SHROOM2, CPE, TSPAN12, TGFB1, AKAP11, OGDH, MAOB, ARHGEF4, MKI67, TPBG, CLDND1, FN1,
CYP26B1, LGALS2, GSTA1, ARG2, ANO1, BCAR3, CD55, ARNT2, HOPX, ZBTB16, MUC5B, CD40, ARPP21, XPO7, ACKR3, STAG3, FHL1, MACROH2A1, KIAA0232, DCHS1, COL4A6, SPAG5, BSG, DLG5, MGAM,
ESM1, DDX42, TSPO, GPRC5A, TACC3, CYP1A1, SLC39A8, HS3ST1, CST3, TSPAN7, NDRG1, ATAD2, TXN, HOXB6, FCGRT, SLC17A3, CRYBG1, PUDP, NDUFB4, HBB, ATP6V1G1, EIF1AX, DPYSL2, ELP1, SLC14A1,
RAD23B, PPBP, PRMT1, TMEM243, SCGB2A2, LGALS3, GALNT6, RHOB, CD63, RBPMS, PRKAR1A, P4HB, GRB2, ODAM, COL15A1, CARD10, EPAS1, BCL2L1, MMP9, CSRP2, PLA2G4A, PDE8B, CGA, PLPPR1, VWF,
RNF4, TSPAN5, FOXF1, ITGA6, PLEKHO1, RANBP9, BBOX1, KCNN3, SNX7, SEMA3F, CIAO3, EEF1A2, CERS2, DNAJC15, TUBG1, TGM2, PPP3CA, HAPLN1, NSDHL, TRIM28, FKBP4, KCNK3, REEP1, ABLIM1, MNDA

Decreased expression (248):
DIPK1A CHP1 CFB PRR7 RPS4Y1 GPM6B IFI6 LGALS3BP SFRP1 MX2 SFRP4 SPINK1 XAF1 GPX2 UCHL1 PDGFRA DCN PBX3 GCH1 COL16A1 CRABP1 LOXL1 EIF5A IFI44L GAS1
LUM CRISPLD2 CXCL12 SEMA3C TSPAN8 STK10 PAK1 SLC26A2 EIF1AY AEBP1 NID2 TPD52 ERAP2 OAS1 CEP15 OAS2 LXN IKZF1 PDGFRL RARRES1 PCOLCE F12 ADD3 KDM5D COMP
NTS PITX3 IFI35 COL5A2 MMP7 KLF2 ID4 TUBB2B RSAD2 CDH1 XYLT1 TWIST1 CTSK STK26 COL14A1 COL11A1 ENC1 USP18 HERC6 PMEL IFITM1 HERC5 CEBPA IFIT1 DNMT3B
SRPX TUBB2A NSG1 SLC35E3 TRIM22 COL3A1 TYR TADA2A SCUBE2 PRSS3 CCNG1 SERPINE2 CAPN3 CTNNB1 RCAN1 KRT23 NBL1 RGS4 GALNT1 EXTL2 RNF144A SCG5 ISLR MYB HSPA2
IFIH1 SIDT2 PLAT LGR5 GFPT2 PLXNC1 ROBO1 PTPRD MMP19 RTP4 TM4SF1 FGL1 THBS2 ZIC1 JCHAIN CHEK2 DCT CDH17 GPA33 AGTR1 ADAM12 TRIB2 MIA AKR1B1 IFIT2
KDELR3 DLK1 INHBA HCP5 GLS SOX10 PTGER4 LRRC15 RTN3 TSPYL5 CHST12 HLA-DPA1 ZSCAN18 MYLIP TNFSF4 FKBP9 IFNAR2 COQ8A CXCL1 FKBP11 OLFM4 THBS1 FKBP10 ACTR6 FBLN1
PSMB9 NAV3 CFH PLA2G2A ACSL1 CNN3 FAM171A1 MBL2 PDE4DIP TCEAL9 LACTB2 TIMM22 ENTPD6 QDPR CXCL8 APOL6 MX1 LTBP2 AAMDC DDX3Y CCL20 ACTA2 TUBA1A MAGED1 MXRA7
RET ZCCHC24 ASS1 MYH10 FKBP14 ANK2 BTN3A1 GATA6 MXRA8 ATP10B OASL IFITM2 TMPRSS2 OPTN KAZN VCAN ME3 TLE4 TXNDC9 MAPKAPK5 PLPP2 TRIP6 PARP12 PTGIS PIK3R1
AZGP1 SNAI2 CD38 PAPSS2 SERPINF1 CASP10 ESRP1 MAN1C1 IFI44 CCL15 OSBPL1A CCN5 PCYOX1L ASCL1 PGGHG CRY1 MFGE8 EGFL6 CXCL5 LAMA4 TOX3 PCBP4 MDM2 TARP ADRA2A
RRAGD IFIT3 CORO2B GSAP MXRA5 ACP5 UBA7 SCPEP1 PDZRN3 TYMP S100B ZKSCAN1 SSR3 DHCR24 CXCL3 PLS3 PTGDR FMO2 LAPTM4B CXCL6 CD248 AGAP1 EPB41L3

Link: https://ncbi.nlm.nih.gov/gene/3750
